Organism: Homo sapiens
Source: Harmonizome dataset Tahoe Therapeutics Tahoe 100M Perturbation Atlas
Set type: drug perturbation
Association: gene-drug perturbation associations by differential expression of gene following drug perturbation
Measurement: gene expression by RNA-seq

Increased expression (100):
- CD55 (CD55 molecule (Cromer blood group))
- LGR5 (leucine rich repeat containing G protein-coupled receptor 5)
- LMO7 (LIM domain 7)
- IL1RAPL1 (interleukin 1 receptor accessory protein like 1)
- MYO1E (myosin IE)
- HSP90AA1 (heat shock protein 90 alpha family class A member 1)
- INTS6 (integrator complex subunit 6)
- THSD4 (thrombospondin type 1 domain containing 4)
- ZSWIM6 (zinc finger SWIM-type containing 6)
- DSPP (dentin sialophosphoprotein)
- CATSPERB (catsper channel auxiliary subunit beta)
- MSI2 (musashi RNA binding protein 2)
- PDLIM5 (PDZ and LIM domain 5)
- PPP3CA (protein phosphatase 3 catalytic subunit alpha)
- RIMKLB (ribosomal modification protein rimK like family member B)
- KRT18 (keratin 18)
- PTPRB (protein tyrosine phosphatase receptor type B)
- SLCO1B3-SLCO1B7 (SLCO1B3-SLCO1B7 readthrough)
- GMDS (GDP-mannose 4,6-dehydratase)
- MPRIP (myosin phosphatase Rho interacting protein)
- FBXO11 (F-box protein 11)
- HNRNPA2B1 (heterogeneous nuclear ribonucleoprotein A2/B1)
- FRMD5 (FERM domain containing 5)
- CTBP2 (C-terminal binding protein 2)
- NAB1 (NGFI-A binding protein 1)
- SP100 (SP100 nuclear body protein)
- NPSR1 (neuropeptide S receptor 1)
- PSD3 (pleckstrin and Sec7 domain containing 3)
- OGDH (oxoglutarate dehydrogenase)
- SPINK13 (serine peptidase inhibitor Kazal type 13)
- CUX1 (cut like homeobox 1)
- F3 (coagulation factor III, tissue factor)
- LOC105378220
- HSPA8 (heat shock protein family A (Hsp70) member 8)
- EZR (ezrin)
- AOPEP (aminopeptidase O (putative))
- DNAJA1 (DnaJ heat shock protein family (Hsp40) member A1)
- LPP (LIM domain containing preferred translocation partner in lipoma)
- ARIH1 (ariadne RBR E3 ubiquitin protein ligase 1)
- PIK3AP1 (phosphoinositide-3-kinase adaptor protein 1)
- MYH14 (myosin heavy chain 14)
- SVIL (supervillin)
- RCOR1 (REST corepressor 1)
- OXSR1 (oxidative stress responsive kinase 1)
- DCBLD2 (discoidin, CUB and LCCL domain containing 2)
- FMNL2 (formin like 2)
- ITPRID2 (ITPR interacting domain containing 2)
- SPTAN1 (spectrin alpha, non-erythrocytic 1)
- SLC12A2 (solute carrier family 12 member 2)
- EGFR (epidermal growth factor receptor)
- ZC3HAV1 (zinc finger CCCH-type containing, antiviral 1)
- MYO5B (myosin VB)
- PITPNC1 (phosphatidylinositol transfer protein cytoplasmic 1)
- NABP1 (nucleic acid binding protein 1)
- STK39 (serine/threonine kinase 39)
- AHNAK (AHNAK nucleoprotein)
- MCU (mitochondrial calcium uniporter)
- DST (dystonin)
- TRAPPC9 (trafficking protein particle complex subunit 9)
- DENND1A (DENN domain containing 1A)
- DIAPH1 (diaphanous related formin 1)
- PRKDC (protein kinase, DNA-activated, catalytic subunit)
- IGF1R (insulin like growth factor 1 receptor)
- IMMP2L (inner mitochondrial membrane peptidase subunit 2)
- HERC4 (HECT and RLD domain containing E3 ubiquitin protein ligase 4)
- UBAP2 (ubiquitin associated protein 2)
- PALLD (palladin, cytoskeletal associated protein)
- P3H2 (prolyl 3-hydroxylase 2)
- HPGD (15-hydroxyprostaglandin dehydrogenase)
- CEACAM5 (CEA cell adhesion molecule 5)
- DSG2 (desmoglein 2)
- LGALS12 (galectin 12)
- MTAP (methylthioadenosine phosphorylase)
- EIF4G1 (eukaryotic translation initiation factor 4 gamma 1)
- SLTM (SAFB like transcription modulator)
- AKAP13 (A-kinase anchoring protein 13)
- COBL (cordon-bleu WH2 repeat protein)
- MAML2 (mastermind like transcriptional coactivator 2)
- LRPPRC (leucine rich pentatricopeptide repeat containing)
- AEBP2 (AE binding protein 2)
- SPON1 (spondin 1)
- LRRC23 (leucine rich repeat containing 23)
- OSBPL8 (oxysterol binding protein like 8)
- CEMIP (cell migration inducing hyaluronidase 1)
- HERC6 (HECT and RLD domain containing E3 ubiquitin protein ligase family member 6)
- MACF1 (microtubule actin crosslinking factor 1)
- RNF217 (ring finger protein 217)
- HNRNPU (heterogeneous nuclear ribonucleoprotein U)
- PTK2 (protein tyrosine kinase 2)
- PCSK6 (proprotein convertase subtilisin/kexin type 6)
- DDX60L (DExD/H-box 60 like)
- SLC2A13 (solute carrier family 2 member 13)
- RASAL2 (RAS protein activator like 2)
- DIAPH2 (diaphanous related formin 2)
- CARMIL1 (capping protein regulator and myosin 1 linker 1)
- SULF2 (sulfatase 2)
- SLC38A2 (solute carrier family 38 member 2)
- PTPRK (protein tyrosine phosphatase receptor type K)
- PARP14 (poly(ADP-ribose) polymerase family member 14)
- RABGAP1L (RAB GTPase activating protein 1 like)

Decreased expression (100):
- MDM2 (MDM2 proto-oncogene)
- RPLP1 (ribosomal protein lateral stalk subunit P1)
- RPS6 (ribosomal protein S6)
- GAPDH (glyceraldehyde-3-phosphate dehydrogenase)
- RPS12 (ribosomal protein S12)
- TPT1 (tumor protein, translationally-controlled 1)
- TMSB10 (thymosin beta 10)
- RPS19 (ribosomal protein S19)
- RPS8 (ribosomal protein S8)
- TXNRD1 (thioredoxin reductase 1)
- RPLP0 (ribosomal protein lateral stalk subunit P0)
- HSPA5 (heat shock protein family A (Hsp70) member 5)
- RPL35A (ribosomal protein L35a)
- EPS8 (EGFR pathway substrate 8, signaling adaptor)
- RPL26 (ribosomal protein L26)
- RPL34 (ribosomal protein L34)
- RPL11 (ribosomal protein L11)
- RPL23 (ribosomal protein L23)
- GOLGA4 (golgin A4)
- GPRC5A (G protein-coupled receptor class C group 5 member A)
- RPL37A (ribosomal protein L37a)
- RPS3 (ribosomal protein S3)
- RPLP2 (ribosomal protein lateral stalk subunit P2)
- RPL13A (ribosomal protein L13a)
- RPS23 (ribosomal protein S23)
- RPS13 (ribosomal protein S13)
- HSP90B1 (heat shock protein 90 beta family member 1)
- RPS17 (ribosomal protein S17)
- RPL12 (ribosomal protein L12)
- RPS21 (ribosomal protein S21)
- PTMA (prothymosin alpha)
- RPL9 (ribosomal protein L9)
- PRSS3 (serine protease 3)
- PKP2 (plakophilin 2)
- EIF1 (eukaryotic translation initiation factor 1)
- TNFRSF10B (TNF receptor superfamily member 10b)
- GARS1 (glycyl-tRNA synthetase 1)
- RPL36 (ribosomal protein L36)
- SLC7A11 (solute carrier family 7 member 11)
- SHROOM3 (shroom family member 3)
- GFPT1 (glutamine--fructose-6-phosphate transaminase 1)
- RPL37 (ribosomal protein L37)
- RPS27A (ribosomal protein S27a)
- PRELID2 (PRELI domain containing 2)
- GDF15 (growth differentiation factor 15)
- RPS27 (ribosomal protein S27)
- RPS29 (ribosomal protein S29)
- RPS16 (ribosomal protein S16)
- RPS24 (ribosomal protein S24)
- RPL17-C18orf32 (RPL17-C18orf32 readthrough)
- EREG (epiregulin)
- RACK1 (receptor for activated C kinase 1)
- RPS2 (ribosomal protein S2)
- KCNK1 (potassium two pore domain channel subfamily K member 1)
- RPL31 (ribosomal protein L31)
- ASNS (asparagine synthetase (glutamine-hydrolyzing))
- MON2 (MON2 regulator of endosome-to-Golgi trafficking)
- ABHD17C (abhydrolase domain containing 17C, depalmitoylase)
- RPL19 (ribosomal protein L19)
- RPS14 (ribosomal protein S14)
- PLAC8 (placenta associated 8)
- TAX1BP1 (Tax1 binding protein 1)
- RPL30 (ribosomal protein L30)
- RPS25 (ribosomal protein S25)
- AKAP9 (A-kinase anchoring protein 9)
- RPS20 (ribosomal protein S20)
- NDRG1 (N-myc downstream regulated 1)
- UGT1A6 (UDP glucuronosyltransferase family 1 member A6)
- RPL27A (ribosomal protein L27a)
- RPL5 (ribosomal protein L5)
- RPL32 (ribosomal protein L32)
- CTNND1 (catenin delta 1)
- RPS5 (ribosomal protein S5)
- RPL28 (ribosomal protein L28)
- HLA-B (major histocompatibility complex, class I, B)
- BTBD9 (BTB domain containing 9)
- RPL4 (ribosomal protein L4)
- RBM39 (RNA binding motif protein 39)
- RHPN2 (rhophilin Rho GTPase binding protein 2)
- YBX3 (Y-box binding protein 3)
- PLAUR (plasminogen activator, urokinase receptor)
- PRAG1 (PEAK1 related, kinase-activating pseudokinase 1)
- S100P (S100 calcium binding protein P)
- DSCAM (DS cell adhesion molecule)
- PNISR (PNN interacting serine and arginine rich protein)
- ZNF292 (zinc finger protein 292)
- TMEM45B (transmembrane protein 45B)
- FOXO1 (forkhead box O1)
- TRIM2 (tripartite motif containing 2)
- CALU (calumenin)
- RFX3 (regulatory factor X3)
- CXADR (CXADR cell adhesion molecule)
- ATXN1 (ataxin 1)
- FLNB (filamin B)
- WARS1 (tryptophanyl-tRNA synthetase 1)
- FHL2 (four and a half LIM domains 2)
- AVL9 (AVL9 cell migration associated)
- ITGA6 (integrin subunit alpha 6)
- PCDHB16 (protocadherin beta 16)
- TMTC2 (transmembrane O-mannosyltransferase targeting cadherins 2)

Gene set: Sodium Salicylate_LoVo
Sodium Salicylate perturbation in LoVo cell line (Tahoe Therapeutics)
